Organism: Homo sapiens
Source: Enrichr library L1000 Kinase and GPCR Perturbations
Set type: genes differentially expressed after knockdown, knockout, mutation or overexpression of the named gene
Resource: https://clue.io/

Up-regulated or higher (300):
SNRNP35, RPL9, SLC25A3, GPR21, TKFC, SCN3B, RPL23AP7, CNGB1, DNAH6, PRKG2, CYP11A1, ZNF3, HECW1, PEX1, AMBN, LOC441601, MAMLD1, VAV1, C14ORF56, LOC730227, TTC22, TBX6, ZNF124, POFUT2, ADPRH,
ZNF518A, WNT2B, GRTP1, LOC441204, HIVEP3, NCOA1, FMO6P, KCNB2, LARP7, PCDHGB5, DOCK3, TAF9, MGAT4B, MAST2, PAX1, ERN1, PLAAT2, PSG5, ZNF277, PIDD1, KIF17, KCNJ5, PFDN4, EDRF1, MMP24,
GLMN, SYT12, PIPOX, STK10, CEP162, GRIN2B, SLC2A9, ZC3H7B, POU5F1P3, PCDHGA1, TRIM26, IL21, CTNNA3, TAOK2, ADCY1, LILRA1, NOS1, RIMS2, DCHS2, CPLANE2, RUNX3, IBA57, EFR3B, SLC12A3, GSTCD,
CFAP410, PRAMEF11, C14orf93, ZNF287, CD55, ROBO4, PCDHA9, GPR75, AMBRA1, ACKR2, ANKRD26, HOXA2, ZBTB25, P2RY6, PLAC4, NRL, CNNM2, TNIP3, PABPC1, APOE, FLJ20712, RLBP1, CSF3, ADH7, RIGI,
LOC647070, TCL6, RBP4, SCAND2P, WSCD2, RHO, TBX19, CSAD, TRPM6, MICOS10P1, B3GALT5, ZNF222, HYAL4, SEMA7A, KMT2D, ZFR2, RPL7, CROCC, NUDT7, GPR12, DPPA4, BTNL3, USP34, THRA, SIRPB1,
C3orf36, DDR1-DT, LINC01565, HOXA7, TRIM52, EDN2, WASL, ADAMTSL4, ZER1, ANKRD40CL, TOP3B, CCDC33, GABRR2, FAM106A, DOP1A, BECN1, XCR1, ADARB2, ATXN8OS, TRPV5, LRRC42, LOC100507424, ARHGAP6, PIWIL2, LOC100131510,
ZNF76, NAA40, PRDM11, SLC24A1, STAP2, FARS2, CAMK2B, C5, GFER, KLHL35, KDM5D, LOC284244, ERC2-IT1, BTN2A3P, ABHD8, KCNAB3, EDA, LCT, ULBP1, IFT27, KLF17P1, EPS15L1, MTOR, PILRA, KDM4C,
RUNX2, TACR1, INE1, PRAMEF10, EMX1, MYH15, RECQL5, BTNL2, PMFBP1, EIF1AY, LMNA, TMEM212, TNNI3K, KCNH1, LRTM1, PTGER1, AAK1, TTLL5, PDE6D, TBX10, CTC1, TSPY1, ENTPD7, MTMR10, RREB1,
IFT140, SYN2, PI4K2A, LOC100130331, ARHGEF15, OSBPL7, PSME2, OR1D2, GATA3, GRIN2C, PXDN, SH2D3C, EGFL6, DYRK1A, PEX16, MEP1B, WHRN, MTMR9, RPS2P45, BCL11B, BTRC, MAP2K5, MKS1, KRT38, MCOLN1,
RPS20, OSBPL10, CCL27, ADAM22, MX1, UNC119, TSPO2, GNAT1, KAT7, SFI1, OSGIN2, ACKR5, TRPC2, IGBP1, RAP2B, SNTG2, SYF2, MGAT5, IFNA10, QTGAL, INSL3, PSG11, CEACAM8, GDF9, TRADD,
ZNF688, ZZEF1, RASA3, ACOT11, CRACDL, TBC1D29P, RAB4B, OR3A3, SMG6, BPY2, LILRB5, OR7C1, ZFHX2, ZNF208, H3C6, MED9, ALDOC, MC2R, CRHR1, MAP3K19, MIOS, DAB1, MAPK4, NR5A1, PCNX2,
TBX4, DLGAP1, TBC1D2B, GPD2, BLTP1, ZNF576, IFNA21, IFT122, SLC5A7, CREM, RPS10, RPS28, SLC6A7, MADCAM1, LENEP, CCNO, MZF1, CRYAA, LONRF3, TBR1, OR52A1, TPT1, DNAH9, CLCN5, PPIA

Down-regulated or lower (300):
ACAT1, ACHE, ACOXL, ACTA2, ADAM19, ADAMTS8, ADGB, ADRA1A, AFAP1, AGAP2, AMELX, AMOT, ANKRD36BP2, APC2, APEH, ARHGAP11A, ARNT2, ASCL2, ATP2A1, ATP2B3, ATP2C1, ATP5F1B, ATP5F1C, AUNIP, AURKA,
BAZ1B, BCAS4, BIRC5, BLVRA, BRCA2, BUB1, C19orf53, CABP5, CACNA1B, CAMK2G, CAMKK2, CAPN10, CCAR2, CCNL2, CDCA8, CDK13, CDKN2B, CDX4, CDY1, CEMIP2, CENPN, CENPO, CERS6, CHRNB3, CLASP2,
CLIP1, CMC4, CNOT9, COG4, COL4A1, CRCP, CSN1S1, CTDSPL, CUL5, CUZD1, DBNDD1, DDA1, DDAH1, DDX1, DDX47, DGKE, DHPS, DIAPH3, DKC1, DNAJB6, DNM1, DNM1L, DRD3, DRG1, DSCC1,
DUSP26, DYNC1LI1, E2F1, EIF4G2, EIF5A2, ELK4, ERP44, FAM110D, FAM13C, FBXO24, FBXO4, FBXO5, FGB, FGF18, FGF23, FGF3, FGF8, FKBPL, FKRP, FLJ11710, FOXE3, FOXF1, FUT5, GABRG3, GDAP1L1,
GINS3, GNAT3, GP1BB, GTSE1, GUCA1B, H1-1, H2AJ, HGSNAT, HMGB3P1, HNRNPDL, HSPA5, HTR6, IDH3B, IGHV5-78, ILF3, INSL6, INVS, IST1, ITGAE, JAK3, KCNH2, KCNQ2, KIF15, KIF18A, KIF23,
KIF24, KLF8, KLK12, KMT5A, KNL1, KPNA1, KPNA3, LGSN, LINC00312, LINC00588, LOC100130354, LOC100506168, LOC1720, LOC220077, LOC399491, LOC440434, LOC57399, LRAT, LSM14A, LSM14B, LTA4H, MAGT1, MAP7D3, MATCAP2, MBL1P,
MIS18A, MLC1, MOSPD2, MPHOSPH10, MROH9, MRPL48, MT2A, MTCH2, MTMR1, MUS81, MYCNOS, MYEF2, NAA35, NCAPG2, NCAPH, NCBP1, NDUFA9, NDUFAF5, NEIL3, NEO1, NEU2, NIN, NME1, NOP14-AS1, NRG1,
NT5DC2, NUAK1, NUDCD3, NUDT3, OAZ3, OR2F1, OR3A2, P4HA2, PAK4, PAPOLB, PARPBP, PBOV1, PBRM1, PCBD1, PCDHB17P, PCYT2, PDHB, PELI2, PFN1, PHF2, PHLPP2, PIN1P1, PKD2L2, PKN2, PLK4,
PLOD3, PNLIP, POLQ, POLR2C, POLR2L, POLR3F, PPEF1, PPP1R3D, PPP2R5A, PPP3CB, PRDM13, PRKAA2, PTGDR, PTPN11, PTPRB, PWP1, PYGO1, RAB2A, RAB40AL, RAD51, RANBP1, RARB, RBBP9, RBM34, RCAN3,
RECQL4, RELB, RFWD3, RPN1, RRP8, RSU1, RTCA, RTEL1, SBSPON, SCGB1D2, SENP5, SEPHS1, SEPTIN2, SF3A3, SF3B1, SGCD, SH3PXD2A, SHH, SHMT2, SIM1, SKA1, SLC11A2, SLC20A2, SLC2A6, SLC39A4,
SLC4A7, SMARCA1, SMC4, SMO, SNAP91, SNX29P2, SOX14, SPC25, SPRY4, STUB1, SYNC, TAC3, TAF9B, TCF3, TES, TEX13A, TEX261, TGFB2, THOC5, TIGD6, TLX2, TPP2, TRAFD1, TRAIP, TREM1,
TRMT44, TROAP, TRPC3, TRPC4, TRPM3, TSPAN15, TSPAN2, TSSK1B, UBE3A, UBXN4, VCL, VHL, VIM, WASHC5, ZCCHC14, ZFP36L1, ZMYM4, ZNF234, ZNF24, ZNF41, ZNF460, ZNF674, ZPR1, ZPR1P1, ZSCAN12

Gene list: SGK1 knockdown 96h HA1E
